Organism: Homo sapiens
Source: Enrichr library Drug Perturbations from GEO 2014
Set type: genes differentially expressed after treatment with a drug or compound
Resource: http://www.ncbi.nlm.nih.gov/geo/

Up-regulated or higher (185):
RAG1, BLNK, NGLY1, MSH6, RPS3A, EIF1B, OGT, RPLP2, RPL7, OAZ1, RPL27, NR3C1, H1-0, UBC, NBPF10, RPS10, TCF3, OLA1, BHLHE40, EIF3CL, RPL27A, ZFP36L2, RPL23, ADAM10, IGHM,
EEF2, GADD45B, SRSF5, HSD17B11, PFDN5, PSIP1, OFD1, UQCRB, OPHN1, EEF1A1P9, SSBP2, DDX17, TOP2B, RPS29, HLA-DQB1, RPS17, SET, EEF1G, TMEM131L, ADA, SEPTIN9, PABPC3, RPL8, ATF4, SLAMF1,
RPL37, C6orf62, RACK1, VPREB3, RPS4X, HLA-C, COPS2, CD58, PXDN, TNFAIP3, NACA, CFLAR, RPL22, ATP5MG, SAT1, NPM1, EIF4G2, ADD3, CD24, EEF1D, HMGB1, RPL24, RPLP0, ST13, PSMA1,
RPL35, TCEA1, RPS19, RPL23A, GDI2, RBPJ, DNTT, H3-3B, HLA-F, CD81, DUSP2, IGHD, RPL17, QRSL1, BTF3, HUWE1, CCNG1, VDAC1, ENTPD4, PRKAR1A, NAP1L1, RPL12, C4orf46, 216342_X_AT, GUSBP11,
HNRNPA0, GOLGA7, RPL13, RPL9, CCL4, NT5C2, GABARAP, RPL3, TIMP1, AHCYL1, NFKBIA, PLEK, CCL3L3, NUCB2, ALDH5A1, SLC25A6, SF3B1, ELOVL5, MME, EIF3D, PCM1, TCF12, HLA-B, RPL29, 221798_X_AT,
NCF2, TXNIP, HIF1A, RGS1, INSIG1, MKNK2, SRSF11, EIF1, LAPTM5, LGALS1, ACTG1, SNHG32, KTN1, SLC25A5, SPTBN1, BCL6, MYB, RPL7A, EIF3E, ADM, SOX4, FTL, RPL34, RPL14, SERF2,
PCBP2, CCNI, HPS4, HNRNPA1, FXR1, PIK3CD, IGLL3P, DCK, RPS28, RPS14P3, RPS2, EIF4A2, RPL18, H3P6, PNN, CXCR4, COX7C, RPS16, HLA-A, ZNF91, LEF1, EIF3F, TUBA1A, YPEL5, EVI2B,
RPS15A, USP34, ASAH1, SERINC5, CD79B, RPS23, EEF1A1, RPL4, RPL13A, RPL15

Down-regulated or lower (181):
ATP5PO, CD9, C1QBP, YWHAQ, RNASET2, LBR, FAM162A, PSME1, TUBA1B, DUSP6, RPS12, TOMM6, PGK1, PCLAF, RPS14, MYL6, IGK, SRSF7, TPI1, ACTR3, RPL19, HSPA5, PKM, PAICS, SNRPB,
RPL36A, HLA-DRB1, PPA1, EIF4A1, ARHGDIB, NME1-NME2, CCT2, HMGN2, DDX39A, MYC, PSME2, CALM2, HSPB1, GSDME, RAB1A, MTDH, HSP90AB1, HSP90AA1, DBI, SOCS2, SSBP1, HLA-DRA, CALM1, DUT, H2AZ1,
WIPF1, NHP2, HLA-DPA1, RBM3, CLIC1, GBE1, H4C3, TMA7, IL7R, BZW2, CD74, ATP5F1B, TCL1A, CD164, PEBP1, RPS11, ACTB, HLA-DQA2, HSPD1, DARS1, PDHB, SRSF1, HNRNPK, TMSB4XP8, UQCRH,
SRSF3, RPL41, NUCLEOLIN, PCNA, PSMA2, SNRPG, MEF2C, IFITM1, DDIT4, RPS20, RPS3, NME1, RPSA, PSMA6, SPCS1, CORO1A, SFPQ, YBX1, HSPA8, CNPY2, CD52, CD69, KPNA2, IER2, ANP32E,
RPS9, GAPDH, SUB1, RPS5, MACROH2A1, LSM7, LDHB, TPT1, TRMT112, LAT2, GTF3A, PDIA3, GPX1, HLA-DRB4, SPCS2P4, RPL39, RPS7, GNAS, FABP5, UBE2E1, PDIA6, POMP, CFL1, RPL31, SYNCRIP,
SRSF2, HINT1, COX7B, MT1X, FHL1, ATP5F1E, CNBP, PPIB, PRDX4, RPL37A, ENO1, TRA2B, VIM, ARPC2, CHCHD2, RPL10A, IGHV4-31, TXN, RPL5, ARPC3, UBB, UQCR10, MCM6, YWHAZ, PPIA,
HNRNPM, FKBP11, NOLC1, NDUFB8, ERH, SERBP1, AGPAT5, NDUFA2, RPS6, TUBB, ODC1, YWHAB, ALDOA, MATR3, HSP90B1, ATP5PF, PGAM1, SEC61B, XRCC6, RAN, SNRPD2, PSMB1, RPS26, RPN2, EGR1,
PTGES3, COX5A, S100A4, PTMA, LOC728026, MIF

Gene set: imatinib homo sapiens gpl571 gds4175 chdir
Study: GDS4175
